Organism: Mus musculus
Source: Enrichr library TF Perturbations Followed by Expression
Set type: genes differentially expressed after knockdown, knockout, mutation or overexpression of the named gene
Resource: http://www.ncbi.nlm.nih.gov/geo/

Up-regulated or higher (290):
Abcc1, Abcc9, Acot8, Acy3, Adam15, Adck1, Adm, Alcam, Aldoc, Anln, Anxa3, Apoa4, Apoc4, Aqp7, Arhgap45, Arhgap5, Atg13, Atp1a1, Atp1a2, Aurkaip1, Aurkb, Bach1, Batf3, Bex1, Bhlhe40,
Birc5, Bmp2k, Bmp8a, Brca1, Btd, Cacna1s, Camsap1, Casp3, Cbl, Ccrl2, Cct6a, Cd4, Cd70, Cdc23, Cdc45, Cdc6, Cdh13, Cdh16, Cdhr5, Cdk1, Cenpb, Cep89, Chrna7, Cks2, Cldn4,
Cldn7, Clpx, Cnih4, Cnot3, Cntfr, Col17a1, Col4a5, Col8a1, Coq7, Coro1a, Crabp2, Crct1, Cripto, Cstf3, Ctnnd2, Ctss, Cx3cl1, Cxcr4, Cxcr5, Cxxc5, Cyb561, Dbndd2, Ddc, Ddr1, Ddx41,
Ddx52, Dnase1l3, Dpp3, Dsg2, Dusp12, Ect2, Eef2k, Egfl8, Elp2, Enoph1, Erbb4, Etv1, Etv2, Exoc4, Exoc7, Ezh2, Fabp5, Fcgbp, Fcho1, Fdps, Fen1, Fndc7, Frrs1, Frzb, Fzd1,
Gadd45b, Galc, Galnt3, Gcat, Gcgr, Gcnt1, Gdf5, Gjb2, Glycam1, Gmnn, Gnb4, Gosr1, Gpx5, Grem1, Grwd1, Gsdme, H2ac6, Haus5, Hbegf, Hck, Ppox, Hells, Hes3, Hmgb2, Hmgb3,
Hmx1, Hps4, Hr, Hs3st3a1, Icam5, Ifit2, Ifit3, Ihh, Ikbip, Ikbkb, Il12rb2, Il18r1, Isg15, Itpa, Jag2, Jmjd8, Junb, Kcna6, Kcnd3, Kcnq2, Kdm5d, Kif22, Kifc3, Kin, Klhl24,
Lgals3, Lhx3, Lhx5, Lypd8, Map3k11, Mast3, Maz, Mcm3, Mcm7, Meis1, Met, Mettl1, Miox, Mki67, Mmp11, Mov10, Mrps10, Mrps15, Msmo1, Msx2, Mtrex, Myl9, Nav1, Ndst1, Nfkbiz,
Nmrk1, Nos3, Nr3c1, Nrap, Nsmf, Oprl1, Os9, Ovgp1, P2ry2, Pacrgl, Pam, Parg, Parp1, Pcna, Pdia6, Pigk, Pik3r2, Pitpnc1, Pld3, Plk4, Ccn3, Pmpca, Pola1, Pon3, Prap1,
Prc1, Prelid3b, Prg2, Prim1, Prim2, Proc, Prss58, Prss8, Psat1, Ptpn12, Pycr2, Pycr3, Pygb, Rab3d, Rab8b, Racgap1, Rasgrp1, Rbl1, Resp18, Rest, Rfx1, Rgs8, Rhoj, Rnh1, Robo3,
Rps6ka1, Rragd, Scaf11, Scx, Sebox, Sec63, Sema3c, Setd4, Sez6l, Sh3bp5, Sh3pxd2a, Shh, Shmt1, Slc20a1, Slc26a2, Slc27a3, Nat2, Slc66a3, Sox4, Sp1, Spart, Spdl1, Sphk2, Spint2, Spr,
St6gal1, St6galnac5, Stat1, Swi5, Tab3, Tacstd2, Taf15, Tcerg1, Tfap2c, Tfip11, Tgoln2, Thrap3, Tmem106c, Tmem115, Tmprss15, Tnfrsf11b, Tnfrsf18, Tnxb, Top2a, Tpo, Tspan32, Tst, Tulp2, Twf2, Ube2s,
Unc93b1, Vac14, Vamp1, Vars1, Vipr1, Blm, Vps72, Wasf2, Wnt4, Xrn2, Ywhae, Zbtb17, Zdhhc3, Zmynd8, Zscan12

Down-regulated or lower (202):
Abcc2, Abhd5, Acsl1, Acta1, Actn2, Adam12, Adrb2, Ankrd13c, Dao, Apc2, Arf4, Art3, Bid, C1qbp, C1qtnf3, Cacna1e, Cckar, Ccr3, Cd302, Cdh1, Cdo1, Cfd, Chpt1, Cidec, Clgn,
Cog6, Col15a1, Csf2rb, Cuta, Cxcl14, Dcun1d2, Defa1, Dio2, Dmpk, Eef1b2, Efhd1, Eid1, Eif4a2, Eif4g3, Endog, Ephx2, Epor, Esyt1, Fam162a, Fmo1, Fmo3, Fn1, Fst, Fstl1, Fxyd7,
Gabrg2, Gja1, Glul, Gna13, Gnptg, Gpr19, Gpx1, Gzma, H2bc1, H2bc4, Habp2, Hcn1, Hopx, Hoxa10, Hoxa11, Hoxa9, Hoxb1, Hoxc4, Hoxc5, Hp, Hs3st1, Hsph1, Htatip2, Htra1, Hypk,
Icmt, Igfbp7, Il13, Il2rg, Immp1l, Inhbb, Itih1, Itm2a, Ivns1abp, Jak2, Kcna7, Kcnab1, Kctd12, Rbp2, Krt16, Krtap5-4, Krtap6-2, Lin7b, Lipa, Lta, Lum, Ly86, Map3k6, Map4k2, Mark4,
Mc5r, Med22, Med23, Meox1, Mesp1, Mest, Morc4, Mpc2, Pfn2, Mrpl42, Mrpl55, Mst1, Mstn, Ncoa2, Ndfip2, Nfe2, Nptx1, Nr4a1, Nsg2, Opn1mw, Oprd1, Orm1, Pacrg, Papolb, Pbx2,
Pcdh12, Pcsk7, Pdia3, Pdlim3, Pecam1, Phf12, Phox2a, Phox2b, Pkdcc, Pla2g2a, Pla2r1, Plac8, Plau, Prmt3, Prss12, Prxl2a, Pspc1, Ptger3, Ptger4, Ptges, Pthlh, Rbpj, Reln, Rev3l, Rora,
Rps25, S100b, Sel1l2, Selp, Sema3f, Sema5a, Sgip1, Shkbp1, Slc12a5, Slc1a2, Slc39a8, Slc4a1, Slc6a15, Smad3, Smoc2, Sncb, Sox5, Sprr3, Srgap2, Stc1, Stmn2, SULT1D1P, Suv39h2, Syn2, Tacr2,
Tal1, Tbc1d15, Tbxa2r, Tek, Tff2, Timm8b, Tiparp, Tnni3, Trim11, Tspan5, Tub, Tubg2, Ubd, Ublcp1, Upk2, Usp25, Vcan, Vegfa, Vps37b, Wipf1, Wnt1, Wnt11, Wnt6, Xcl1, Xpo1,
Zbtb16, Zxdb

Gene list: HOXA10 KO MOUSE GSE6439 CREEDSID GENE 1535
Study: GSE6439
